LJP005 PC3 24H-nilotinib-10
Homo sapiens, Enrichr library LINCS L1000 Chem Pert

Set type: genes differentially expressed after treatment with a drug or compound
Resource: https://clue.io/

Up-regulated or higher (84):
- AK1 (adenylate kinase 1)
- THBD (thrombomodulin)
- CD55 (CD55 molecule (Cromer blood group))
- SIK1 (salt inducible kinase 1)
- CCL20 (C-C motif chemokine ligand 20)
- EPB41L4B (erythrocyte membrane protein band 4.1 like 4B)
- MMP3 (matrix metallopeptidase 3)
- CFB (complement factor B)
- TNFAIP3 (TNF alpha induced protein 3)
- CHAC1 (ChaC glutathione specific gamma-glutamylcyclotransferase 1)
- KLF6 (KLF transcription factor 6)
- MT1G (metallothionein 1G)
- MT1F (metallothionein 1F)
- ZBTB16 (zinc finger and BTB domain containing 16)
- MAFF (MAF bZIP transcription factor F)
- IL1B (interleukin 1 beta)
- FN1 (fibronectin 1)
- ZC3H12A (zinc finger CCCH-type containing 12A)
- SFRP1 (secreted frizzled related protein 1)
- CELF2 (CUGBP Elav-like family member 2)
- CXCL8 (C-X-C motif chemokine ligand 8)
- SLC7A11 (solute carrier family 7 member 11)
- KLF4 (KLF transcription factor 4)
- SPARC (secreted protein acidic and cysteine rich)
- FMO2 (flavin containing dimethylaniline monoxygenase 2)
- SLC27A2 (solute carrier family 27 member 2)
- MT1X (metallothionein 1X)
- BAZ1A (bromodomain adjacent to zinc finger domain 1A)
- DDIT4 (DNA damage inducible transcript 4)
- C3 (complement C3)
- MMP1 (matrix metallopeptidase 1)
- AREG (amphiregulin)
- TUBB2A (tubulin beta 2A class IIa)
- SLC3A2 (solute carrier family 3 member 2)
- CXCL3 (C-X-C motif chemokine ligand 3)
- ASNS (asparagine synthetase (glutamine-hydrolyzing))
- SERPINB7 (serpin family B member 7)
- CXCL6 (C-X-C motif chemokine ligand 6)
- TSPAN4 (tetraspanin 4)
- IL1A (interleukin 1 alpha)
- PPP1R15A (protein phosphatase 1 regulatory subunit 15A)
- ASS1 (argininosuccinate synthase 1)
- NNMT (nicotinamide N-methyltransferase)
- PMAIP1 (phorbol-12-myristate-13-acetate-induced protein 1)
- EAPP (E2F associated phosphoprotein)
- KRT6B (keratin 6B)
- NFKBIA (NFKB inhibitor alpha)
- SERPINA3 (serpin family A member 3)
- CXCL2 (C-X-C motif chemokine ligand 2)
- PROM1 (prominin 1)
- ODC1 (ornithine decarboxylase 1)
- CD36 (CD36 molecule (CD36 blood group))
- PLK2 (polo like kinase 2)
- PI3 (peptidase inhibitor 3)
- IGFBP3 (insulin like growth factor binding protein 3)
- CA1 (carbonic anhydrase 1)
- CXCL5 (C-X-C motif chemokine ligand 5)
- IL6 (interleukin 6)
- CDKN1A (cyclin dependent kinase inhibitor 1A)
- INHBA (inhibin subunit beta A)
- MICAL2 (microtubule associated monooxygenase, calponin and LIM domain containing 2)
- SERPINB2 (serpin family B member 2)
- IL32 (interleukin 32)
- IGHM (immunoglobulin heavy constant mu)
- NAMPT (nicotinamide phosphoribosyltransferase)
- TNIP1 (TNFAIP3 interacting protein 1)
- LCN2 (lipocalin 2)
- MT1M (metallothionein 1M)
- PTGS2 (prostaglandin-endoperoxide synthase 2)
- JCHAIN (joining chain of multimeric IgA and IgM)
- MAGEA3 (MAGE family member A3)
- ADGRG6 (adhesion G protein-coupled receptor G6)
- SOD2 (superoxide dismutase 2)
- LIPG (lipase G, endothelial type)
- GADD45B (growth arrest and DNA damage inducible beta)
- ATF3 (activating transcription factor 3)
- RBP4 (retinol binding protein 4)
- MT1E (metallothionein 1E)
- GREM1 (gremlin 1, DAN family BMP antagonist)
- CXCL1 (C-X-C motif chemokine ligand 1)
- MAGEA6 (MAGE family member A6)
- GADD45A (growth arrest and DNA damage inducible alpha)
- ICAM1 (intercellular adhesion molecule 1)
- SPTSSA (serine palmitoyltransferase small subunit A)

Down-regulated or lower (29):
- NDRG1 (N-myc downstream regulated 1)
- CDH11 (cadherin 11)
- SDC2 (syndecan 2)
- CA12 (carbonic anhydrase 12)
- SESN1 (sestrin 1)
- PDGFRA (platelet derived growth factor receptor alpha)
- GRB7 (growth factor receptor bound protein 7)
- TRIM2 (tripartite motif containing 2)
- DUSP6 (dual specificity phosphatase 6)
- SLC16A3 (solute carrier family 16 member 3)
- SMAD6 (SMAD family member 6)
- TPM4 (tropomyosin 4)
- ETV1 (ETS variant transcription factor 1)
- IGFBP2 (insulin like growth factor binding protein 2)
- TBX2 (T-box transcription factor 2)
- RAB5C (RAB5C, member RAS oncogene family)
- ITPR1 (inositol 1,4,5-trisphosphate receptor type 1)
- CAMK2N1 (calcium/calmodulin dependent protein kinase II inhibitor 1)
- TWF1 (twinfilin actin binding protein 1)
- LAMA4 (laminin subunit alpha 4)
- PPP1R3C (protein phosphatase 1 regulatory subunit 3C)
- ETV5 (ETS variant transcription factor 5)
- CYP1B1 (cytochrome P450 family 1 subfamily B member 1)
- SCG2 (secretogranin II)
- CRYZ (crystallin zeta)
- CP (ceruloplasmin)
- RCAN2 (regulator of calcineurin 2)
- SPRY1 (sprouty RTK signaling antagonist 1)
- ITGAE (integrin subunit alpha E)
